Screen: Cell-essential genes in HCC1395
Species: Homo sapiens
Database: BioGRID ORCS
Description: Genes with a Scaled Bayesian Factor (BF) greater than 0 were identified as fitness genes (hits) for this cell line in this CRISPR screen. The modified BAGEL analysis computed gene-level BFs by the sgRNAs by averaging them instead of summing them. A 5% FDR threshold was used.
Cells: HCC1395 (Mammary Gland Tumor Cell Line)
Setup: Timecourse, 14 Days
Phenotype: cell proliferation
Library: Human CRISPR Library v.1.1 (CRISPRn, knockout, Cas9)
Format: Pool, negative selection
Genes scored: 17995
Analysis: BAGEL
Hit criterion: Score.1 (Bayes Factor) > 0.0
Study: Behan FM (2019), PMID 30971826

Hits (1039):
SKAP2, FAM86B1, IGBP1, RPS20, H2BC21, ATP6V1A, H2BC3, RPL15, SRSF3, PFDN6, PSMD3, DENR, PSMB3, RPL12, VPS4A, EIF4A3, RPS5, EIF1AX, SRP54, SRSF2, NPIPA5, SNU13, RRM1, CDK1, LSM5,
RPS18, ARCN1, ECD, SF3B6, UBL5, SNRPG, SNRPF, SNRPE, SNRPD3, SF3B5, PUF60, PSMA6, PRPF38A, POLR2A, PCNA, H2BC9, H2BC7, CDC27, CCT6A, BCL2L2-PABPN1, RPL13, RPL34, PSMC3, AKIRIN2, RGPD6,
PHF5A, POLR1F, TUBB, HAUS3, RPA1, CHMP2A, SNRPA1, EFTUD2, UBE2I, HNRNPK, PLK1, ATP6V0C, CDC16, THOC2, XAB2, PSMC2, RBM39, SF3A3, SF1, RPL31, RPA3, POLR2H, POLR2B, SPDL1, SMU1,
WDR33, RANGAP1, PPIL2, RPL30, MED11, CTDP1, FTH1, COPB2, RPL3, RPS12, POLR2G, RPS21, TCP1, RPS23, RAN, RPL11, ATP2A2, CKAP5, RPS29, GTF2B, RPS4X, NAA50, SF3B3, ANAPC10, RBMX,
RPS7, TSG101, ERH, PRPF19, NCBP1, ORC6, DARS1, CPSF3, KIF23, PRELID1, VPS25, RPS11, RBM48, PHAX, COPB1, LSM2, RPL6, YJU2, TPX2, RPL23, RPS3, PSMD2, TUBA1B, SRSF1, PRPF4,
RRN3, ANAPC1, PRAMEF7, PKMYT1, POLR3A, CDC45, CCT8, GINS2, CENPK, CCT4, PSMA3, WDR77, POLR2K, PSMA1, H2BC11, KANSL2, VCP, USP17L5, PRAMEF6, PABPN1, MED20, NAPG, SNRPD1, HSPA8, TUBGCP3,
CHEK1, LSM3, TRA2B, TUT1, MCM7, PSMB5, SPC25, RPS15, POLR2C, RABGGTB, MFAP1, LSM7, MT1E, RPS19, RPL37A, PSMC4, TRAPPC3, SPC24, DHX9, RPL18A, CSE1L, PSMB2, SEC61A1, CDC20, KIF11,
CRNKL1, PLRG1, CCT3, GINS1, EIF3B, STX18, POLR2F, RAD17, PTPN11, TOP2A, WEE1, SNRPB, SF3B4, RPS8, SUPT6H, PRMT5, CDC23, PSMB7, SARS1, HSPA9, RPL17, RPL27A, H3C13, POLR2D, RPL10A,
CDC26, TICRR, KCMF1, IK, NCBP2, NSL1, PSMA2, RPL8, RBM25, AARS1, RPL5, CLP1, RRM2, NUP98, PSMB4, NEDD1, EAPP, GINS4, TIAL1, GRPEL1, BANF1, POLD1, SCFD1, ESS2, INTS11,
UPF2, PPP1R12A, NUP133, AURKB, MED28, ALG1L1P, SRSF7, SDE2, RPL19, RPAP1, DHX8, SNRNP25, DYNC1I2, ABCE1, HEATR1, DUT, KIF18A, POLR2E, COPA, RPS24, TUBGCP4, BCAS2, TTC1, UBTF, RPL36,
NUP93, KPNB1, MAD2L1, CDT1, BIRC5, PSMA7, LRR1, DHX15, LTO1, SRP19, ISCU, PRELID3B, ATP6V1E1, TTC27, NUP160, DNM2, CCT2, NOP58, COPS8, SF3A1, TXNL4A, SART3, ZNF407, PSMD6, MED6,
USP39, FBXO5, SNRNP27, SNF8, PSMD14, RACK1, RBM17, PCDH11X, SNRNP70, AHCTF1, PSMC1, COPS6, POLR3F, RUVBL2, EIF3A, SGO1, GPN1, TIMM22, RBM22, HNRNPL, NAPA, RBM14, RPL21, SMC6, NIFK,
NUF2, TAF1, AQR, HNRNPC, YARS1, RPS16, GTPBP4, MASTL, RPL32, NSA2, POLR2L, CENPM, POLR2I, CCNB1, RILP, RPLP1, KRTAP9-4, SF3A2, NARS1, HAUS2, H2AC17, NUP85, H2BC4, ERCC3, GTF2E2,
SUPT16H, UFD1, CENPE, SYS1, PRPF8, NUDT21, COPG1, SPANXA2, PSMC6, DTL, DYNLRB1, H2BC5, RPL23A, MIS12, RACGAP1, RPS14, SLC7A6OS, SUPT5H, SNAPC3, RBBP6, PSMD13, DHDDS, YBX1, RAP1B, RPL4,
CDC6, CIAPIN1, SAT2, NSF, RBX1, CCNK, PPP1CB, DNTTIP2, ANAPC5, PSMA5, H3C14, LRRC37A3, FNTA, PRIM1, PMPCB, CIAO3, HAUS6, SPRTN, NIP7, COPZ1, ABCB7, ANKLE2, CHAF1A, WDR43, SEC61G,
ATP6V1H, LCE1E, TOPBP1, PDCD7, RIOK2, CCT7, EEF1A1, PPIA, CDK12, CDCA8, H2AC14, U2SURP, ESPL1, RBMXL1, HCFC1, RPS13, TOMM7, RPS28, ALYREF, DEXI, BNIP1, UBE2S, RHEB, NOP56, CFAP298,
PSMB6, TPT1, PSMC5, CD86, TMA7, POC1B-GALNT4, RPS2, HAUS7, TSR2, INTS4, CENATAC, MED31, PPP1R10, THOC3, RPS9, EIF2S3, EIF4A1, TUBGCP6, CDC7, UBR4, GAK, RPL27, INTS9, ATP6V1B2, ACTR2,
HAUS5, NUP214, VPS28, NPAT, PMF1, METTL15, U2AF2, SFPQ, TIMM13, INTS7, UXT, MED14, UBB, DNAJA1, TRAPPC1, CDK11A, TRAPPC2, EIF3F, PMF1-BGLAP, EEF2, PAFAH1B1, HMGN5, EIF3J, SPDYE1, RAD21,
RPL35, MYC, CLTC, ZPR1, TUBA1C, COPS5, EIF4E, NUP42, COXFA4, PGGT1B, RPS27A, ZNF830, PRC1, TXNL1, HGS, CHMP6, MED27, SCGB1C1, SNRPD2, RFC5, VPS37A, PCBP2, PPIL4, SAP18, INTS2,
INTS1, FARSB, INTS6, DBR1, ATP6V0B, HINFP, HSBP1, SMNDC1, UGT1A9, XRCC6, PSMD12, ATP6V1C1, TIMM9, SNRNP200, YKT6, DDX23, PRPF40A, GPKOW, RRS1, ISY1, XPO1, HEPN1, SKA3, UTP15, NAA38,
DDX54, HNRNPU, SBDS, TOP3A, KNL1, CSTF3, RPLP0, PTPN23, ZMAT2, MPHOSPH10, H2BC6, TRAPPC11, RPS6, GEMIN8, CCNA2, TUBGCP5, SAP30BP, DHX37, DDX20, PMPCA, GNL3, PSMD4, POLR3K, DAP3, RPP14,
CCDC152, ALG2, PRMT1, LSM4, MED22, YY1, ANAPC2, GPN2, VRK1, TRMT112, EIF5, CDC123, GKAP1, UBE2D3, RFPL4A, H2AB1, DDX56, PSMB1, SS18L2, CDC5L, ATR, NFATC2IP, EPRS1, ATP6AP1, EIF3I,
RNPC3, URI1, ELOC, TUBG1, CDC73, POMP, BRF2, DDOST, IPO11, HAUS1, FCGR1BP, RPL35A, CDC42, WDR75, KANSL1, TIMM10, MAK16, LSM11, ANAPC15, PPP1CA, NFKBIE, RPL14, SLC9B1, HAUS4, NUTF2,
RINT1, SIN3A, PNO1, POLR1B, SRBD1, LUC7L3, KARS1, RPF2, LCE2D, RBMX2, ARGLU1, CRCP, CCT5, SSU72, UBA52, PIK3CB, PYROXD1, IMP3, PPP1R2, EIF2S2, VMP1, UBE2C, CRCT1, INTS8, UBA1,
ELOB, RNF113A, VPS16, NDUFB7, COPS2, SMAD4, RPL38, PPP2R1A, GTF2A2, RPS27L, SYF2, SEC13, RRP12, KIF20A, DDX3X, VCX, RSL24D1, NUP107, THAP5, SSX4, RANBP2, CENPN, TRIM9, MRPL41, DDB1,
CNOT7, PHB1, ATP5PB, UTP4, YWHAE, VARS1, VPS18, PCYT1A, TMED10, LARS1, DDX10, UBC, DHX16, USP10, CLSPN, CENPC, U2AF1, CDCA5, PDPK1, ZNF705D, SNAPC1, NBAS, POLR1C, OPA1, PGAM4,
CSNK1A1, DIMT1, KIN, PSMA4, ZMAT5, SUPV3L1, C1orf52, C1orf146, USPL1, POLD2, PABPC1, SEC16A, RPL18, QARS1, ZNF573, TOMM22, MCM5, H2BC13, TBC1D3F, EIF2B2, FAAP24, ANAPC4, GSPT1, BUD13, BDP1,
EWSR1, LSG1, GOSR2, NOL7, RNGTT, ANKRD36, FAM32A, USP37, ZBTB11, MTBP, LGSN, PREB, MFN2, PDRG1, POLR1H, EIF2B4, TINF2, RPL7, KAT8, ZC3H8, RPL24, SLC25A3, NUP153, MED4, MRPS10,
POLR3B, DNAJC17, SKA2, SSRP1, MGAT4C, NDUFB10, P4HA1, RBBP4, PPP1R11, TRIAP1, RB1CC1, PISD, PDCD11, MAT2A, MCPH1, POLR3E, NFS1, TPR, RPL7A, GGPS1, EIF1, TRAPPC8, METAP1, TCEAL7, FDX2,
PSMD1, ATP6V1G1, HPF1, RTRAF, UPF1, ALDOA, GEMIN6, EXOSC9, IMP4, SACM1L, PCBP1, BYSL, ENY2, IFIT5, KRTAP4-11, TRIM49D1, PRPF18, NDUFB9, EBNA1BP2, GPN3, MAD2L1BP, UFC1, NHP2, NUS1, MED29,
MCM2, TUBGCP2, POP5, MMS22L, ASNS, DNAJC9, SMG1, MZT1, CMC1, FBXW11, CHMP4B, CHERP, RIOK1, TRAIP, LONP1, WDR36, PPP4C, POP4, EXOSC1, VCY, KRTAP9-2, HYPK, SMC1A, NKAP, LCE2B,
PRKAG1, PIGY, DR1, HTATSF1, GSK3B, DEFB103B, TMEM183A, DCTN5, SPESP1, BUD31, PAK1IP1, TIMM23, SUDS3, C8orf33, LCE1F, SMC5, COG8, RPS15A, GMNN, PRPF6, NOP16, NCOA4, ATP6AP2, RPS19BP1, ORC1,
MED17, USP14, SNAP91, SGK1, RTF1, TOMM40, TTC19, NOMO1, COX6B1, PPP1R7, ZNF273, PNPT1, RAB1B, UTP11, SYMPK, MTREX, PRAMEF22, KRTAP4-6, TIMM29, C6orf62, CLNS1A, CHST8, MIA2, POTEG, APIP,
CCDC59, NT5DC1, IARS1, RSAD1, UBE2D2, PSME3, LIAS, GBF1, CCDC144NL, SKA1, FSAF1, DSN1, LCE2C, TTI2, UTP18, RPA2, TRAPPC5, ETF1, RWDD4, RPL36A, UBE3D, USP1, TERF1, HMGN2, ZNF791,
SPAG5, ATP5MG, CDK9, PRPF38B, TARS1, WDR70, ZNF429, H2BC8, TRIM38, LYPD2, IFITM3, MCM6, DDX18, CTCF, SOD1, H3C15, CACTIN, FAM185A, ALG11, RFC4, KRTAP5-10, SNW1, COX20, AKR1B15, FBL,
ACTL6A, ARPC5, RIF1, ARMCX3, CIAO2B, RRP7A, GPS1, TPI1, EAF1, RAE1, NUCLEOLIN, CCNC, H2AC6, UBE2L3, EIF2B5, ECT2, SERINC4, FKBP1A, ATF2, XRCC5, CHAF1B, DPH3, DYNC1H1, POLA2, PRR23B,
SMC4, SLC22A5, POLD3, EIF3G, ILF2, GOLT1B, UBAP1, CSTF1, HSPA5, CDC37, RFC1, NOC4L, LMNA, MARS1, FCER1A, RUMY4, GARS1, SAR1A, MED30, GLE1, BUD23, EIF6, SDAD1, STYX, COG3,
IGLON5, FIP1L1, ATP5F1A, RCOR1, DKC1, WDR3, SPCS2, PRPF3, CSNK2B, PDE6H, MINDY2, ADH5, ARMC7, XPOT, PSMD7, LDHA, ST13, EEF2KMT, ZNF431, SRF, EIF3CL, MIX23, ATXN10, HDAC3, NAA10,
MCM10, FCF1, ZNG1C, CCDC38, DAD1, NAT2, PSMG3, SSH1, CWC22, DDX46, RHOQ, CIAO1, NFYA, SDHD, RAD1, MEPCE, H2BC15, EMC1, ZNF212, FAM133B, NVL, TAF1A, BORA, ZNF335, AAMP,
MRPL34, TM4SF20, ELOVL4, EIF3C, LCN15, TACC3, OBP2B, MRPL28, WFDC9, KRTAP5-11, SRSF11, RALBP1, CHP1, ATG4C, MRPL38, RPL7L1, SPCS3, MRPL17, TECR, SF3B2, CRIPT, SCYL1, RIOK3, ZNF382, PPP4R3A,
SETD1A, GAN, PDCL3, THOC1, PRCC, INTS3, NMD3, RUVBL1, ZNG1A, NUP50, POTEI, CDC40, HUS1, MRPS22, INCENP, DNAJC8, MRPS2, PFDN2, YEATS4, ZNF790, STRAP, TRAPPC13, LUC7L2, NUP155, TEFM,
RAMAC, CCL1, MORC2, TMPO, 729574, NDUFC2, RPSA, CKS2, TEKT4, BPNT2, CFAP20, HAUS8, KCTD9, CXCL11
